Organism: Mus musculus
Source: Enrichr library RummaGEO DrugPerturbations 2025
Set type: genes differentially expressed after treatment with a drug or compound
Resource: https://rummageo.com/

Up-regulated or higher (383):
Inhbb, Lrg1, Atxn7l3, Ngdn, Cd28, Prf1, Arfip2, Atg16l2, Golt1b, Slc35b1, Hesx1, Fga, Btg3, Mphosph6, Tnip2, Nap1l1, Adrb2, Ddit4, Shisa5, Grina, Tuba8, Prelid3b, Ubd, Trem1, Il1r2,
Ube2s, Rbm3, Zbtb21, Sema3f, Igf2bp1, Aldoa, Ddit3, Spon1, Tmem120a, Gstcd, Cfl1, Plcl1, Cyba, Csf3, Megf8, Foxp4, Selp, Erh, Psmb5, Stat3, Tapbp, Setd1a, Akirin1, Vmp1, Gas2l1,
Heatr1, Tab2, Sh3bgrl3, Ccar1, Gprc5b, Col4a2, Vxn, Vasp, Capg, Slc31a2, Gata2, Psmb8, Sh3pxd2b, Pcsk5, Nlrp12, Tank, Dync1h1, Cd300lf, Nos1ap, Gpr35, Fbxo4, S100a9, Sema3a, Nudt5, Rce1,
Afdn, Clba1, Supt5, Snx10, Prpf38a, Ubr5, Tmem71, Becn1, Akap12, Map7d1, Vars1, Map3k1, Nfkbiz, Qsox1, Rasd1, Madcam1, Etfbkmt, C1qtnf6, Prss16, Gtf2a2, Sema6b, Trpm8, Osbpl10, Sftpd, Prkx,
Tmed9, Eif4g3, Pawr, Frs2, Tmem119, Ccdc47, Mettl1, Il20rb, Ung, Tanc2, Cxcl9, Tbl1xr1, Bcl2l2, Csrnp1, Socs1, Rcan1, Stxbp3, Slamf9, Kif5b, Hp, Sec13, Suco, Xbp1, Gde1, Plrg1,
Dnajb5, Uso1, Orm1, Kcnj14, Flot1, Ppp1r9b, Septin11, Tpm4, Ptrh1, Tnfrsf12a, Rps6ka3, Marco, Caskin2, Sod2, Olr1, Brpf3, Itih4, Mthfr, Esam, Upp1, Apcs, Hdc, Rab35, Rabepk, Mthfd1l,
Itga2, Itgb3, Arf4, Il18bp, Kcnt2, Tgm1, Ddx19b, S100a11, Mast2, Slc6a8, Steap1, Tubb6, Mvp, Apoc2, Sack1g, Aldh3b1, Rhbdf2, Usp19, Prg4, Arid5a, Dusp2, Tmed7, Pkm, Sdsl, Il4ra,
Vamp5, Atp2a2, Cic, Dnah12, Fabp4, Fxyd5, Rhbdd2, Ccdc9b, Nol4l, Serpine1, Dph5, Mt3, Junb, Rbm27, Bmper, Acp3, Nkx3-1, Cfap69, Tbcb, Adh7, Itih3, Cebpd, Itm2c, Dlgap2, Fam98a,
Il1rn, Adamts1, Gla, Mapkapk2, Sting1, Ccdc125, Insc, Osmr, Map3k14, Elf3, Itga5, Tubb4b, Tbc1d10b, Grn, Enpp4, Psmd13, Tnfaip3, Fcamr, Cerkl, Nutf2, Areg, Ocstamp, Taf2, Psmb6, Rtn4rl2,
Twf1, Ube2m, Mbd6, Nxf1, Arfip1, Fndc3b, Apaf1, Desi2, Arf6, Ints7, Slx4, Kctd17, Znrf1, Nup98, Sema4c, Creb3l1, Ier5, Son, Rcan2, Syt12, Hars1, Dop1a, Mgat5, Nsrp1, Stx18,
Tifa, Dbn1, Tgm2, B3gnt3, Fosl2, Pbxip1, Crtc3, Npy, Hsp90aa1, Chd7, Nppc, Rpl27, Mcam, Ednra, Ier3, Nras, Tmem87b, Ror1, Nars1, Cltb, Calr, Gadd45g, Gosr2, Tead1, Eif4e,
Perm1, Srgn, Plac8, Hpx, Abca1, Ddx28, Mad2l2, Zswim4, Nfkbia, Steap4, Ralgapb, Ythdc2, Ankrd66, Trim3, Trp53inp1, Pglyrp1, Itga7, Tbc1d24, Ca4, Timp1, Pakap, Ppp1r21, Jmjd1c, Pgm1, Hilpda,
Mpg, Slc41a1, Clic1, Fgg, Kctd19, Map4k4, Lcn2, Il10, Scrg1, Gnl2, Il1r1, Slc12a4, Ttpal, Coq8b, Ddx1, Myd88, Sbno2, Tspo, Dkk3, Cd33, Slc36a4, Kras, Gripap1, Wars1, Mmp9,
Gtf3c6, Col4a1, Morf4l2, Cd93, Tnip1, Ftsj3, Nek9, Rhoj, Vcan, Snx7, Mrtfa, Gpat3, Polr3d, Cyp11b2, Irf7, Myo16, Lrrc59, Slc11a2, Heg1, Litaf, Hexim1, Cd63, Psme1, Acvr1b, Thbd,
Klhdc10, Zbtb35, Crybb3, Ccdc88b, Cpne8, Aff4, Fyb2, Mapk13, Tac4, Slc39a14, Ifitm5, Nudt18, Synpo, Acox2, Tmed5, Kif3b, Baz1a, Fgb, Klhl2, Zcchc9, Zfp598, Ttll4, Tacc2, Rlf, Limk1,
Lysmd3, Rhoc, Bcl10, Rdh13, Plec, Dnmt1, Srrt, Specc1

Down-regulated or lower (492):
Aadac Aadat Aamdc Abcb11 Abcc2 Abcd1 Abhd14b Abtb1 Acaa1a Acad10 Acads Aco1 Acsl1 Acsm1 Acsm5 Actr6 Acy3 Adgra3 ADH1C Afm Afmid Agmat Aifm3 Ak3 Akr1d1
Akr7a5 Alb Aldh5a1 Aldh7a1 Angptl2 Angptl3 Angptl6 Ankrd46 Aplp2 Apoa2 Apoc1 Apoc3 Apoc4 Apool Aqp9 Arhgef37 Arhgef9 Arl6ip1 Armh2 Arrdc3 Art4 Atg5 Atl3 Atosa Auh
Banp Bckdha Bdh1 Bgn Bloc1s5 Bmp5 Bphl Brca2 Bri3bp C2cd2 C2cd4d C6 C8g Ca1 Ca2 Ca5a Ca8 Cab39l Cadm3 Caprin2 Casp6 Ccdc30 Ccs Cd82 Cd99l2
Cdadc1 Cdh19 Cdh2 Cdkn1c Cds2 Cep70 CES3 Chp2 Cib2 Cimip3 Cisd1 Cited2 Cldn5 Cmtm6 Cmtm8 Cnnm3 Coasy Col14a1 Col18a1 Colec10 Colec11 Copg2 Coq8a Cpsf4l Creg1
Crym Cryz Cs Csrp3 Ctsb Ctsd Ctsf Cwf19l1 Cyb5a Cyb5b Cyb5r3 Cyb5rl Cyp27a1 Cyp2e1 Cyp46a1 Cyp4v3 D2hgdh Dbi Dbp Dclk3 Ddah1 Ddo Decr2 Deptor Dgat2
Dgkz Cit Dhdh Dhrs3 Dhrs7 Dlc1 Dmac2 Dmgdh Dnaja1 Dock7 Dpys Dqx1 Dsg2 Dut Echdc3 Echs1 Efemp1 Ehd3 Eif4b Elovl2 Epor Erg28 Erln Exd2 F13b
Faah Fads1 Fads2 Fahd1 Fam13a Fam219b Fam89a Fbxo21 Fbxo3 Fcgrt Fdx1 Fech Fggy Fitm1 Fmo1 Fn3k Fxyd1 Gabarapl1 Galm Gas1 Gatb Gcdh Gch1 Gclm Gcsh
Ghrl Gid4 Gjb1 Gjc2 Glud1 Gm2a Gnpda1 Gpld1 Gpr12 Gpx4 Grb7 Grem2 Gria1 Grsf1 Gsap Gstk1 Gsto1 Gstt1 Gstz1 Gucy1a1 H2az2 Hadh Hars2 Haus4 Hcfc1r1
Hdac11 Hdac6 Hebp1 Hexa Hexb Hgfac Hibch Hnmt Homer2 Hpgd Hsd17b6 Hsd17b8 Hsd3b7 Htra4 Hykk Iah1 Idh3b Ift46 Igfals Igfbp2 Il15 Il18 Il1rap Ilk Ing4
Islr ISOC2 Itgb5 Itm2b Ivd Izumo4 Kat2b Kbtbd13 Kcna2 Kcnab2 Kcnj16 Kcnj5 Kcnj9 Kctd2 Kdm1b Kifap3 Klhl13 L3hypdh Lactb2 Lama2 Lect2 Lhx2 Lims2 Lipa Lipc
Lmbrd1 Lrit2 Lrrn3 Ltbp4 Lum Mamdc2 Man2b1 Maob Map6d1 Mapt Mbl2 Mblac2 Mccc1 Mcm10 Mertk Mettl26 Mfn2 Mfsd1 Mgat4b Mgme1 Mia2 Mims1 Minpp1 Mip Mkln1
Mlxipl Mlycd Mmab Mme Mmp15 Mob3b Mospd2 Mpc1 Mpc2 Mpped1 Mpv17l Mrnip Mrpl49 Mtarc2 Mterf2 Mthfs Mtss2 Mxi1 Myh11 N4bp2l1 Naa60 Nadk Ncmap Ndfip1 Ndrg2
Ndufaf1 Nfix Nit2 Nkx2-9 Noa1 Notum Cnp Nqo2 Nr1d1 Hrg Nrn1 Nrxn1 Ntm Nudt7 Ociad2 Ocln Opa1 Or52h1 Ormdl1 Osgep Otc Oxld1 P2ry1 Pamr1 Pank1
Pard3b Pcbd1 Pccb Pcsk6 Pcyox1 Pcyt2 Pdlim4 Pex7 Pgrmc1 Phka2 Phlpp1 Pigr Pkp4 Pla2r1 Plpp3 Plscr2 Pm20d1 Pmpcb Pnma8b Rbp4 Polr3g Pon1 Ppdpf Ppp1r9a Ppp2r5a
Prdx1 Prdx5 Prkag2 Prkd3 Prkra Prlr Prnp Proc Prodh2 Prok1 Prps2 Prpsap2 Prxl2a Ptgr3 Pth1r Ptk2b Ptk6 Ptms Pts Pttg1ip Pxdn Pxylp1 Rab14 Rab17 Ranbp10
Rarres1 Rbl2 Rbpms2 Rdh10 Rdh16 Rdm1 Rdx Reln Repin1 Retreg2 Rfx4 Rgn Rgs3 Rida Rilp Rmi1 Rnf167 Rnf186 Ropn1l Rragd Rxfp3 Rxrg Sar1b Sardh Sc5d
Scnn1a Scrn3 Sepsecs Serpina6 Serpinf1 Sft2d2 Sh2d4a Sh3glb2 Shmt1 Shmt2 Skp1 Slc10a1 Slc16a12 Slc16a2 Slc16a7 Slc19a2 Slc1a2 Slc22a23 Slc25a10 Slc25a21 Slc26a1 Slc27a5 Slc27a6 Slc29a1 SLC35E2B
Slc38a4 Slc39a2 Slc67a1 Smarcd2 Smpdl3a Sned1 Snx21 Sord Spag4 Spata1 Spata6l Spc24 Sspn Stxbp5l Sucla2 Suclg2 Sucnr1 Sult1a1 Surf1 Syce2 Syt1 Tada3 Taok3 Tbc1d9b Tcea3
Tecr Tfcp2 Tfcp2l1 Tgfbi Thoc5 Timp2 Tk1 Tm7sf2 Tmbim6 Tmem106b Tmem106c Tmem135 Tmem220 Tmem273 Tmem44 Tmem50a Tmprss6 Tob1 Tom1l2 Trhde Tspan15 Tst Txnl4b Ube2h Ube2r2
Ugp2 Ugt3a1 Upp2 Uqcc6 Ushbp1 Usp40 Vdac1 Vegfa Vsig4 Wdtc1 Wfdc1 Xylb Ypel3 Zfand1 ZNF444 ZNF707 Znrf2

Gene set: GSE220520 3 V 8 ETHANOL MOUSE
Study: GSE220520
